Genes Down-Regulated In iSPNs Of 6 Mon HdhQ111 Vs HdhQ20 PMID32681824
Homo sapiens, Enrichr library HDSigDB Human 2021

Study: PMID:32681824
Set type: gene signatures collected for Huntington's disease research
Resource: https://www.hdinhd.org/

Genes (578):
ABHD17A, ABHD6, ABHD8, ABLIM2, ACD, ADCK1, ADCY5, ADD1, ADORA2A, AEBP2, AEN, AFF3, AGAP2, AIP, AK1, AK6, AKAP9, AKT2, ALDOA, ALKBH7, AMPD2, ANAPC16, ANAPC7, ANKRD13A, ANKS1B,
AP1S1, AREL1, ARF1, ARHGAP20, ARHGEF40, ARHGEF9, ARL3, ARPC2, ARPC3, ARPC5L, ARPP19, ARPP21, ARRB1, ASPHD2, ATG101, ATG16L1, ATP2B1, ATP5F1D, ATP5PD, ATXN1, BAIAP2, BCL11B, BCR, BEX4, BLOC1S1,
BLOC1S3, BRK1, BTBD2, BUD23, CA11, CACNA2D3, CACNB1, CACNB2, CACNB3, CACNG3, CALB1, CALM1, CALM2, CALM3, CALN1, CAMK2B, CAMK2N1, CAMK4, CAMKK2, CAMKV, CAP1, CAPZB, CARM1, CBFA2T2, CBR1,
CCDC124, CCDC181, CCDC97, CCM2, CCT7, CD63, CDK5R2, CDK5RAP3, CELF3, CELF5, CEROX1, CFL1, CHCHD10, CHMP3, CHMP4B, CHMP4BP1, CHN1, CIAO3, CIPC, CITED4, CKB, CLIP4, CLPP, CLSPN, CNDP2,
CNPPD1, CNR1, COA3, COA6, COG4, CORO2B, COX4I1, COX8A, CPA2, CPSF7, CRACDL, CRIP2, CRLF2, CTNNA1, CTXN1, CUX1, CWC15, CYFIP2, CYLD, DACH1, DBNL, DBP, DCLK2, DCPH1, DCTD,
DDIT4L, DDT, DDTL, DDX23, DGKB, DGUOK, DHPS, DLG4, DLGAP2, DLGAP3, DMTN, DNAJC11, DNHD1, DOCK4, DPP7, DR1, DRD2, DYNLL1, EEPD1, EHMT2, EIF4H, EIF5A, EIF5AL1, ELMO1, ELMO2,
ELMO3, EPB41L1, EPM2A, ERCC1, ERMARD, EXOSC10, EXOSC4, EXOSC5, FAHD1, FAM131A, FAM163B, FAM168B, FBXL16, FBXL21P, FDPS, FDXR, FGFR1OP2, FKBP8, FLYWCH1, FN3K, FOXO1, FOXP1, FSCN1, G6PD, GADD45B,
GAMT, GANC, GAPDH, GAREM1, GAS2L1, GAS7, GCC2, GIT1, GMNN, GNAL, GNAO1, GNB2, GNB5, GNG7, GOLPH3L, GPD1, GPM6B, GPR150, GPR155, GPR6, GPR88, GPRIN3, GPS2, GRAMD2A, GRAMD4,
GRID1, GRIPAP1, GRSF1, GSK3A, GTF2E2, GTPBP6, GUCY1A1, GUCY1B1, GZF1, H1-2, H2BC10, H2BC11, H2BC21, H2BC4, H2BC5, H2BC6, H2BC7, H2BC8, HACL1, HAGH, HAUS8, HEBP1, HINT2, HIPK4, HIRIP3,
HLF, HMGB1, HNRNPDL, HOMER1, HPCA, HPCAL4, HRAS, HRK, HTT, IER5L, IFT20, IFT57, IL11RA, IL17RC, IL34, INF2, ING1, INPP4A, ITGB1BP1, ITPKA, JAKMIP1, JPH4, KARS1, KAT2A, KCNAB1,
KCND2, KCNK2, KCNT1, KCTD1, KCTD17, KDM3A, KDM3B, KDM4B, KIAA1217, KLC1, KLHDC3, KLHL2, KRT10, KRT9, L3MBTL2, LAMTOR3, LAMTOR4, LANCL1, LARP7, LCMT1, LDHB, LDHD, LIG1, LONP1, LPCAT4,
LRRC49, LRTOMT, LSM14B, LYNX1, LYNX1-SLURP2, LYRM2, MAP2K1, MAP6D1, MAPK4, MAPK8IP1, MAPRE2, MAST3, MBD2, MBD3, MBNL2, MDFIC, ME3, MED16, MED22, MED25, MED27, MED6, MEF2D, MEIS2, MEPCE,
MICOS10, MICOS13, MINK1, MKRN1, MKRN4P, MLF2, MLYCD, MRPL12, MRPL18, MRPL38, MRPL9, MRPS10, MT3, MTCH1, MTCL1, MTMR11, MTRR, MTX1, MYT1L, NAA11, NAA38, NAA60, NANS, NAPA, NAXD,
NCKAP1, NCKAP5L, NDUFB11, NDUFS2, NDUFS3, NDUFS7, NDUFS8, NECAB1, NECAB2, NEDD4L, NEIL1, NETO2, NEU2, NFE2L1, NGEF, NOB1, NOLC1, NOP10, NPAS2, NPL, NR2F6, NR3C1, NRGN, NUDT3, NUP37,
NUP43, ODAD4, OSBPL8, P3H1, PACS1, PACSIN1, PAIP1, PARD6A, PARK7, PCP4, PCP4L1, PDE10A, PDE1B, PDE7B, PDE8A, PDE8B, PDP1, PDRG1, PEF1, PELO, PENK, PEX14, PEX16, PEX19, PFDN6,
PFN1, PGBD5, PGS1, PHACTR1, PHACTR3, PHYHIP, PICALM, PKM, PLCB1, PLD3, PLD5, PLVAP, PNO1, POLG, POLR2C, POLR2F, PPA1, PPA2, PPHLN1, PPP1CA, PPP1R14B, PPP1R1A, PPP1R1B, PPP1R8, PPP1R9B,
PPP2CA, PPP2R2A, PPP2R2C, PPP3CA, PPP4R4, PRKACA, PRKCB, PRRT1, PSD, PSMB2, PSMB6, PSMD13, PSMD8, PTK2B, PTK7, PTMS, PTPN5, PUS7L, PYCR3, RABL6, RAC1, RAD9B, RAP1GAP, RARB, RASD2,
RASGEF1A, RASGRP1, RASL11B, RBBP7, RBFOX1, RBKS, RBM17, RBSN, RCN1, RECQL, RGS10, RGS14, RGS4, RGS7BP, RGS9, RHOBTB2, RHOT2, RIC8B, RILP, RILPL1, RMND5B, RNF103-CHMP3, RNF166, RNF227, RNF34,
RNF6, RPF1, RPL18, RPL19, RPL26, RPL26L1, RPL8, RPS19BP1, RPS6KA4, RPUSD1, RUNDC1, RXRG, S100A10, S100A6, SBDS, SCN4B, SCRN1, SDCBP2, SDCCAG8, SDHC, SEC13, SEC14L1, SELENOM, SEMA7A, SEPTIN5,
SH2D5, SH3BGRL3, SH3GLB2, SIPA1L3, SLC18A2, SLC4A4, SLMAP, SMAP2, SMARCA5, SMARCD1, SMARCD3, SMIM14, SMIM29, SMNDC1, SNAPC2, SNAPC3, SNRPB, SNX3, SPATA2L, SPG21, SREK1, SRM, SSBP4, SSNA1, ST8SIA2,
STK25, STOML2, STUB1, STX2, SYBU, SYNDIG1L, SYNPO2, TACC1, TAF9, TBC1D20, TBC1D8, TCEA1, TCEAL3, TCEAL5, TCOF1, TDRD7, TEF, TESC, THOC6, TIAL1, TIAM2, TIMM13, TLE5, TMED1, TMEM106C,
TMEM109, TMEM116, TMEM186, TMEM198, TMF1, TOMM34, TOMM40L, TOMM5, TOMM7, TOMT, TOP3B, TPM2, TPST1, TRIM27, TRIM41, TRIM62, TRIM9, TSR3, TTC12, TTC3, TTC4, TUBG1, TUBG2, TXNDC12, TXNL4A,
TYW3, UBALD1, UBE2G2, UBL3, UBQLN4, UBTF, UBXN6, UQCRQ, UTRN, VRK1, WDR18, WIPF3, XAB2, YPEL2, YPEL5, YWHAZ, ZBTB12, ZBTB8A, ZFAND2B, ZMYM3, ZMYND8, ZNF32, ZNF428, ZNF45, ZNF48,
ZNF513, ZNF653, ZSWIM6
